BACH2 KO MOUSE GSE42598 CREEDSID GENE 2778
Mus musculus, Enrichr library TF Perturbations Followed by Expression

Study: GSE42598
Set type: genes differentially expressed after knockdown, knockout, mutation or overexpression of the named gene
Resource: http://www.ncbi.nlm.nih.gov/geo/

Up-regulated or higher (235):
Endou Gemin2 Cntn1 Fcer1g Lpxn Dennd4c Apoe Cxcl10 Tcn2 Ttyh2 Rps13 Cela1 St3gal2 Rag1 Snord42b Cd9 Sh2b1 Rab31 Anxa2 Dtx3 Snora21 GMCL2 Tmem106a Cst7 Plaur
Snora69 Ap3m2 Snord104 Snord87 Il12rb1 Pgpep1l Asb2 Art4 Cish Spic Il12rb2 Snord68 Trat1 Prxl2c S100a11 S100a2 Rabep2 Ppcdc Cd63 Igf1 Gpr183 Rab4a Tgfb3 Ccdc102a Cap2
Srgn Tgif1 Gzma Cnga1 S100a9 Arap2 TAZ Sash3 Eme2 C1qc S100a6 Dqx1 Snora7a Rnf19a Ncmap Snord15b Mctp2 Snora61 Tpst2 Marveld2 Dcbld2 Snord22 Rnpep Tent5c Plk3
Siah3 Zfp69 Rorc Snord53 Rundc3b Fanci Smco4 Tmprss4 Ptch2 Pde3b ADAM3A Palm3 Rnf149 Paqr9 Ms4a7 St3gal5 Nbeal2 Il13 Rcbtb2 Slamf6 Sec61a2 Snord49a Fhl3 Atxn1 Klhl4
Padi2 Nxpe3 Snora41 Aif1 Tut1 Edaradd Cln3 Axin2 Slc37a3 Myo18a Appl2 Cfap74 Adgrg5 Ndor1 Podnl1 Naaa Slc25a2 Dnajb7 Rnf19b Plekha1 Leng8 Lair1 S100a8 Sdf2l1 Snx32
Akap6 Lad1 Plekhn1 Ptger4 Runx2 Mir142 Slc39a4 Gdpd3 Slc9a9 Glb1 Egln3 Fads2 Mtrf1 Hectd2 Rpl39l Lysmd2 Rab19 Atp1a3 Eps8l1 Rag2 Snord47 Unkl Rflnb Lztfl1 Il10ra
Izumo1r Ly96 Gpr83 Abtb2 Pld2 Tbx6 Aqp11 Ccl8 Tmem62 Map3k5 Dhrs3 Gsr Themis Cyp20a1 Elovl6 Snora70 Plac8 Snora65 Gpnmb Mfsd6 Cyb5d1 Impact Evi2a Txnrd2 Garin3
Apobr Dennd6b Uap1l1 Bbs12 Gnptg Atf6 SNORA2C Eya2 Glrx Sema7a Snord38a Il7r Sh2d1a Vamp1 Neurl3 Irf4 Arl4c Zbtb38 Snord14e Dntt Ggt7 C1qa Ralb Klf6 Mlip
Sprr2e Phf7 Fhip1b Ccr4 Cd200r1 Gstt2 Ap1s2 Snord1b Lmo4 Snrpf Scamp4 Pgm3 Metap1d Spef2 Fam169b Slc10a6 Arpp21 Tonsl Chst2 Raph1 Mir20a Qpct Ccdc126 Iffo2 Wfikkn2
Ttc22 Rdm1 Sap25 Hexd Prr33 Alox5ap S100a3 Nr1i3 Crtap Frmd4b

Down-regulated or lower (213):
Abcg2, Actg2, Adamts6, ADH1A, Ahr, Amigo2, Ankrd55, Anln, Apbb2, Arhgap11a, Arhgap20, Arl5c, Bnc1, Atp2b4, Atp8b4, B3gnt5, B4galt5, Bach2, Bex1, Bex2, C1ql3, Camk2b, Castor1, Ccdc22, Ccl5,
Ccnd2, Ccr6, Ccr8, Ccrl2, Cd160, Cd200, Cd24a, Cd55, Cd7, Cd80, Cd83, Cdh3, Cdkn2d, Cdon, Clybl, Colq, Coro2a, Crip1, Crtam, Ctla4, Ctse, Cxcr3, Cxcr5, Cybrd1, Daam1,
Dapl1, Dclk2, Dusp4, Ebi3, Ecm1, Eea1, Emp3, Eno3, Entpd1, Eomes, Epsti1, Ercc6l, F13a1, Fam111a, Fgl2, Foxo1, Foxp3, Fry, Gata1, Gch1, Rgs16, Gem, Gfod1, Gimap7, Gnb4,
Golim4, Gpr137b, Gpr15, Gpr55, Gramd2b, Gsap, Gsta4, Gsto1, Gucy1a1, Gzmb, Hipk2, Hivep1, Hmgn3, Hopx, Ift80, Igfbp4, Igsf23, Igsf3, Ikzf2, Ikzf4, Il1r2, Il2ra, Il2rb, Irak2, Itgae,
Itgb8, Jaml, Khdrbs3, Kif23, Klk8, Klrg1, Knl1, Krt23, Lamc1, Lgals1, Lif, Lmna, Lrrc1, Lrrc23, Lrrc32, Mapre2, Mblac1, Mbnl3, Mcub, Mgarp, Mid1, Mir16-2, Mir30e, Mir505, Mpp7,
Mtmr10, Mxd1, Myo10, Myo1e, Myo1f, Neb, Nefh, Nek3, Nfil3, Niban1, Ninj2, Nkg7, Nod1, Nr1h3, NR1I4, Nr4a1, Nr4a3, Nrn1, Nrp1, Nrp2, Nt5e, P2ry14, Pcsk1, Penk, Pgm1,
Pik3ip1, Pip5k1b, Pla2g4f, Plp2, Pou2f2, Prnp, Prr5l, Prrg1, Ptger2, Ptpn4, PTPRVP, Rab33a, Rab3ip, Rara, Rasgrp4, Rasl11b, Rell1, Reps1, Rgs1, Rln3, Rras2, Rtn4rl1, Runx3, S100a4, Sell,
Selp, Serpine2, Sestd1, Sh3rf1, Sidt1, Slc15a2, Slc16a3, Slc22a2, Slf1, Smc4, Snord35b, Sntb1, Sostdc1, Sox4, Sprr2b, Spsb1, St6galnac1, St8sia6, Tcf7l2, Tdrp, Tet1, Tff1, Thy1, Tigit, Tmem176b,
Tnfrsf4, Tnfrsf9, Tpm4, Tram2, Trim59, Tsc22d3, Tubb2a, Tubb2b, Uap1, Ube2l6, Vwa5a, Ypel2, Zranb3
